Organism: Homo sapiens
Source: Harmonizome dataset LINCS L1000 CMAP Signatures of Differentially Expressed Genes for Small Molecules
Set type: small molecule perturbation
Association: gene-small molecule associations by differential expression of gene following small molecule perturbation
Measurement: gene expression by L1000 assay

Increased expression (82):
- RPS6KA1 (ribosomal protein S6 kinase A1)
- ADH1B (alcohol dehydrogenase 1B (class I), beta polypeptide)
- TXNRD1 (thioredoxin reductase 1)
- FHL1 (four and a half LIM domains 1)
- DNAJC12 (DnaJ heat shock protein family (Hsp40) member C12)
- GSTM3 (glutathione S-transferase mu 3)
- PLAAT3 (phospholipase A and acyltransferase 3)
- TMC5 (transmembrane channel like 5)
- ADI1 (acireductone dioxygenase 1)
- GNB5 (G protein subunit beta 5)
- MYO6 (myosin VI)
- RGS2 (regulator of G protein signaling 2)
- AMFR (autocrine motility factor receptor)
- HHEX (hematopoietically expressed homeobox)
- REEP1 (receptor accessory protein 1)
- TNIK (TRAF2 and NCK interacting kinase)
- TPD52L1 (TPD52 like 1)
- 1060P11.3
- STAT3 (signal transducer and activator of transcription 3)
- NFIB (nuclear factor I B)
- ALDH3A2 (aldehyde dehydrogenase 3 family member A2)
- BLNK (B cell linker)
- CPNE3 (copine 3)
- IFI6 (interferon alpha inducible protein 6)
- FABP4 (fatty acid binding protein 4)
- ARHGAP29 (Rho GTPase activating protein 29)
- CRLF1 (cytokine receptor like factor 1)
- STXBP1 (syntaxin binding protein 1)
- FGL1 (fibrinogen like 1)
- TOB1 (transducer of ERBB2, 1)
- IMPA2 (inositol monophosphatase 2)
- DSP (desmoplakin)
- MEF2C (myocyte enhancer factor 2C)
- SCGB2A1 (secretoglobin family 2A member 1)
- KCTD12 (potassium channel tetramerization domain containing 12)
- AHCYL2 (adenosylhomocysteinase like 2)
- PIK3R1 (phosphoinositide-3-kinase regulatory subunit 1)
- PNKP (polynucleotide kinase 3'-phosphatase)
- ODC1 (ornithine decarboxylase 1)
- FYN (FYN proto-oncogene, Src family tyrosine kinase)
- EPHX1 (epoxide hydrolase 1)
- HOXA10 (homeobox A10)
- CD302 (CD302 molecule)
- TUBB2A (tubulin beta 2A class IIa)
- BTG2 (BTG anti-proliferation factor 2)
- PRAF2 (PRA1 domain family member 2)
- NCAM1 (neural cell adhesion molecule 1)
- SCGB2A2 (secretoglobin family 2A member 2)
- PEG3 (paternally expressed 3)
- RTN3 (reticulon 3)
- NID1 (nidogen 1)
- TFF3 (trefoil factor 3)
- FGG (fibrinogen gamma chain)
- DDIT4 (DNA damage inducible transcript 4)
- DAG1 (dystroglycan 1)
- H1-2 (H1.2 linker histone, cluster member)
- H2BC12 (H2B clustered histone 12)
- CALCA (calcitonin related polypeptide alpha)
- BBLN (bublin coiled coil protein)
- H2AC6 (H2A clustered histone 6)
- MAPRE2 (microtubule associated protein RP/EB family member 2)
- SCGB1D2 (secretoglobin family 1D member 2)
- NCOA1 (nuclear receptor coactivator 1)
- PBX3 (PBX homeobox 3)
- TFF1 (trefoil factor 1)
- PPP3CA (protein phosphatase 3 catalytic subunit alpha)
- ASCL1 (achaete-scute family bHLH transcription factor 1)
- PRKAR2B (protein kinase cAMP-dependent type II regulatory subunit beta)
- CCNG2 (cyclin G2)
- HEBP1 (heme binding protein 1)
- ID1 (inhibitor of DNA binding 1)
- GEM (GTP binding protein overexpressed in skeletal muscle)
- CD36 (CD36 molecule (CD36 blood group))
- PRKCZ (protein kinase C zeta)
- PEG10 (paternally expressed 10)
- JUN (Jun proto-oncogene, AP-1 transcription factor subunit)
- VNN1 (vanin 1)
- KIF2C (kinesin family member 2C)
- G6PD (glucose-6-phosphate dehydrogenase)
- HOXA5 (homeobox A5)
- QKI (QKI, KH domain containing RNA binding)
- TOX3 (TOX high mobility group box family member 3)

Decreased expression (121):
- EIF5 (eukaryotic translation initiation factor 5)
- CXCL5 (C-X-C motif chemokine ligand 5)
- XBP1 (X-box binding protein 1)
- SLAMF8 (SLAM family member 8)
- FZD7 (frizzled class receptor 7)
- PRSS23 (serine protease 23)
- COL6A2 (collagen type VI alpha 2 chain)
- ALOX5 (arachidonate 5-lipoxygenase)
- PDGFC (platelet derived growth factor C)
- CRYBG1 (crystallin beta-gamma domain containing 1)
- ANXA1 (annexin A1)
- GBP1 (guanylate binding protein 1)
- TARP (TCR gamma alternate reading frame protein)
- LOX (lysyl oxidase)
- S100A11 (S100 calcium binding protein A11)
- ICAM1 (intercellular adhesion molecule 1)
- BTG3 (BTG anti-proliferation factor 3)
- PSMB9 (proteasome 20S subunit beta 9)
- VDAC1 (voltage dependent anion channel 1)
- TM4SF1 (transmembrane 4 L six family member 1)
- AQP3 (aquaporin 3 (Gill blood group))
- SERPINB13 (serpin family B member 13)
- ZMYND11 (zinc finger MYND-type containing 11)
- SCD (stearoyl-CoA desaturase)
- ACP5 (acid phosphatase 5, tartrate resistant)
- COL3A1 (collagen type III alpha 1 chain)
- MOK (MOK protein kinase)
- PHLDA1 (pleckstrin homology like domain family A member 1)
- TRBC1 (T cell receptor beta constant 1)
- CXCL9 (C-X-C motif chemokine ligand 9)
- S100A2 (S100 calcium binding protein A2)
- VEGFA (vascular endothelial growth factor A)
- SPARCL1 (SPARC like 1)
- EGF (epidermal growth factor)
- IGLJ3 (immunoglobulin lambda joining 3)
- IGHM (immunoglobulin heavy constant mu)
- COL1A2 (collagen type I alpha 2 chain)
- CNN1 (calponin 1)
- BCAT1 (branched chain amino acid transaminase 1)
- FZD6 (frizzled class receptor 6)
- LGR5 (leucine rich repeat containing G protein-coupled receptor 5)
- ANPEP (alanyl aminopeptidase, membrane)
- PYCR1 (pyrroline-5-carboxylate reductase 1)
- S100A9 (S100 calcium binding protein A9)
- IGL (immunoglobulin lambda locus)
- CXCL14 (C-X-C motif chemokine ligand 14)
- NFKBIA (NFKB inhibitor alpha)
- FOSL1 (FOS like 1, AP-1 transcription factor subunit)
- AIMP1 (aminoacyl tRNA synthetase complex interacting multifunctional protein 1)
- TNFAIP6 (TNF alpha induced protein 6)
- CDH2 (cadherin 2)
- TXNDC9 (thioredoxin domain containing 9)
- SLC1A3 (solute carrier family 1 member 3)
- ECM1 (extracellular matrix protein 1)
- EDN1 (endothelin 1)
- GGH (gamma-glutamyl hydrolase)
- PSMB8 (proteasome 20S subunit beta 8)
- ALDH3A1 (aldehyde dehydrogenase 3 family member A1)
- CX3CL1 (C-X3-C motif chemokine ligand 1)
- CXCL11 (C-X-C motif chemokine ligand 11)
- IL32 (interleukin 32)
- CCL2 (C-C motif chemokine ligand 2)
- CALB1 (calbindin 1)
- DPYSL3 (dihydropyrimidinase like 3)
- CFLAR (CASP8 and FADD like apoptosis regulator)
- TGFB1I1 (transforming growth factor beta 1 induced transcript 1)
- MAPK13 (mitogen-activated protein kinase 13)
- TNFRSF11B (TNF receptor superfamily member 11b)
- RHOBTB3 (Rho related BTB domain containing 3)
- C1orf116 (chromosome 1 open reading frame 116)
- GSTO1 (glutathione S-transferase omega 1)
- KRT19 (keratin 19)
- MYL9 (myosin light chain 9)
- POSTN (periostin)
- JMJD6 (jumonji domain containing 6, arginine demethylase and lysine hydroxylase)
- EFS (embryonal Fyn-associated substrate)
- CXCL1 (C-X-C motif chemokine ligand 1)
- MAFF (MAF bZIP transcription factor F)
- TACSTD2 (tumor associated calcium signal transducer 2)
- RCN1 (reticulocalbin 1)
- TMEM158 (transmembrane protein 158)
- OLFML3 (olfactomedin like 3)
- TPM1 (tropomyosin 1)
- SERPING1 (serpin family G member 1)
- GZMB (granzyme B)
- CBR3 (carbonyl reductase 3)
- IGFBP3 (insulin like growth factor binding protein 3)
- CXCL10 (C-X-C motif chemokine ligand 10)
- CD69 (CD69 molecule)
- CXCL8 (C-X-C motif chemokine ligand 8)
- AK4 (adenylate kinase 4)
- VCAM1 (vascular cell adhesion molecule 1)
- NIBAN1 (niban apoptosis regulator 1)
- TNFAIP2 (TNF alpha induced protein 2)
- FABP7 (fatty acid binding protein 7)
- BHMT (betaine--homocysteine S-methyltransferase)
- MMP9 (matrix metallopeptidase 9)
- EMP1 (epithelial membrane protein 1)
- SPRY2 (sprouty RTK signaling antagonist 2)
- TMPRSS2 (transmembrane serine protease 2)
- IFRD2 (interferon related developmental regulator 2)
- NRIP3 (nuclear receptor interacting protein 3)
- LDLR (low density lipoprotein receptor)
- CYTH1 (cytohesin 1)
- GJA1 (gap junction protein alpha 1)
- KRT17 (keratin 17)
- RASGRP1 (RAS guanyl releasing protein 1)
- ANGPT1 (angiopoietin 1)
- SORBS3 (sorbin and SH3 domain containing 3)
- KRT14 (keratin 14)
- GLIPR1 (GLI pathogenesis related 1)
- STEAP1 (STEAP family member 1)
- ADGRG1 (adhesion G protein-coupled receptor G1)
- PLAU (plasminogen activator, urokinase)
- CST1 (cystatin SN)
- MARCKS (myristoylated alanine rich protein kinase C substrate)
- TSKU (tsukushi, small leucine rich proteoglycan)
- BHLHE41 (basic helix-loop-helix family member e41)
- HMGCS1 (3-hydroxy-3-methylglutaryl-CoA synthase 1)
- TPM4 (tropomyosin 4)
- ACTG2 (actin gamma 2, smooth muscle)

Gene list: BRD-K36363294_I-BET151_HA1E_24_h_1.11_um
